# Rapamycin_NCI-H1792

Organism: Homo sapiens
Source: Harmonizome dataset Tahoe Therapeutics Tahoe 100M Perturbation Atlas
Set type: drug perturbation
Association: gene-drug perturbation associations by differential expression of gene following drug perturbation
Measurement: gene expression by RNA-seq

Rapamycin perturbation in NCI-H1792 cell line (Tahoe Therapeutics)

Increased expression (100):
FAM20C, GRB10, VEGFA, HIVEP2, NAV2, GPRC5A, SMAD3, AKAP12, ABTB2, TRIO, ITPR1, EEF2, SDK1, COL7A1, PMEPA1, EFNA5, FTH1, ANGPTL4, EGFR, ADAMTS14, AGAP1, GALNT18, PPP1R15A, NHS, PCBP2,
GBE1, DHRS3, EEF1A1, SEPTIN9, LOXL2, PTK2, SHB, SOD2, LAMC1, LHFPL2, PLOD2, MYH9, RUNX1, KCTD16, MTSS1, DIP2C, PLEC, DYNC1H1, SLC6A6, RARB, LRMDA, NCOR2, INTS6, MYC, EHBP1L1,
PRELID2, SPTBN1, ANKRD36, CEP250, IGFBP3, KCNMA1, SIPA1L1, EFCAB13, HSPA8, IFI44L, ZNF638, FAM13A, TGM2, TAC4, FAM219A, IGF1R, BIRC3, NAV1, AMPD3, RPL13A, ARHGEF3, NFE2L1, MYO10, HNRNPA2B1, DOCK5,
ZMIZ1, IRAK2, NEBL, SKIL, GYS1, PODXL, ITPR3, CTBP2, ECE1, EIF4B, NOTCH2, TPM1, PFKFB4, TNS1, ANKH, SKAP2, RNF213, MAML3, TPST1, ZNRF1, SPSB1, AUTS2, OS9, ZNF469, ADAM19

Decreased expression (100):
- GAPDH (glyceraldehyde-3-phosphate dehydrogenase)
- TMSB10 (thymosin beta 10)
- VIM (vimentin)
- CD55 (CD55 molecule (Cromer blood group))
- CD44 (CD44 molecule (IN blood group))
- GLCCI1 (glucocorticoid induced 1)
- NAMPT (nicotinamide phosphoribosyltransferase)
- STC1 (stanniocalcin 1)
- PTPN12 (protein tyrosine phosphatase non-receptor type 12)
- OSMR (oncostatin M receptor)
- S100A6 (S100 calcium binding protein A6)
- PTMA (prothymosin alpha)
- FTL (ferritin light chain)
- LOX (lysyl oxidase)
- TFPI2 (tissue factor pathway inhibitor 2)
- SERPINE2 (serpin family E member 2)
- DPYD (dihydropyrimidine dehydrogenase)
- PDE4D (phosphodiesterase 4D)
- RAB1A (RAB1A, member RAS oncogene family)
- ZMYND8 (zinc finger MYND-type containing 8)
- FN1 (fibronectin 1)
- SEMA3A (semaphorin 3A)
- RICTOR (RPTOR independent companion of MTOR complex 2)
- TM4SF1 (transmembrane 4 L six family member 1)
- IQGAP1 (IQ motif containing GTPase activating protein 1)
- CYP1B1 (cytochrome P450 family 1 subfamily B member 1)
- TIMP1 (TIMP metallopeptidase inhibitor 1)
- PITPNC1 (phosphatidylinositol transfer protein cytoplasmic 1)
- B2M (beta-2-microglobulin)
- WSB1 (WD repeat and SOCS box containing 1)
- ARHGAP5 (Rho GTPase activating protein 5)
- RAP1B (RAP1B, member of RAS oncogene family)
- RBM39 (RNA binding motif protein 39)
- LMAN1 (lectin, mannose binding 1)
- VRK2 (VRK serine/threonine kinase 2)
- EGR1 (early growth response 1)
- ANKRD28 (ankyrin repeat domain 28)
- TNNC1 (troponin C1, slow skeletal and cardiac type)
- TPT1 (tumor protein, translationally-controlled 1)
- EIF1 (eukaryotic translation initiation factor 1)
- S100A10 (S100 calcium binding protein A10)
- PNRC1 (proline rich nuclear receptor coactivator 1)
- RABGEF1 (RAB guanine nucleotide exchange factor 1)
- SPRED2 (sprouty related EVH1 domain containing 2)
- USP34 (ubiquitin specific peptidase 34)
- RPS6KA3 (ribosomal protein S6 kinase A3)
- CXCL8 (C-X-C motif chemokine ligand 8)
- RPS21 (ribosomal protein S21)
- IFI16 (interferon gamma inducible protein 16)
- GOLGA4 (golgin A4)
- IER3 (immediate early response 3)
- MARCKS (myristoylated alanine rich protein kinase C substrate)
- NF1 (neurofibromin 1)
- HIF1A (hypoxia inducible factor 1 subunit alpha)
- LRRFIP1 (LRR binding FLII interacting protein 1)
- NTN4 (netrin 4)
- ZFP36L1 (ZFP36 like 1 zinc finger CCCH-type)
- P4HB (prolyl 4-hydroxylase subunit beta)
- STAT1 (signal transducer and activator of transcription 1)
- CSGALNACT1 (chondroitin sulfate N-acetylgalactosaminyltransferase 1)
- SCD (stearoyl-CoA desaturase)
- BTG1 (BTG anti-proliferation factor 1)
- ZEB2 (zinc finger E-box binding homeobox 2)
- RPL35A (ribosomal protein L35a)
- CNOT2 (CCR4-NOT transcription complex subunit 2)
- NPC1 (NPC intracellular cholesterol transporter 1)
- LOC102724023 (glutamine amidotransferase class 1 domain containing 3B)
- RAB27B (RAB27B, member RAS oncogene family)
- KHDRBS1 (KH RNA binding domain containing, signal transduction associated 1)
- ABCA1 (ATP binding cassette subfamily A member 1)
- RBMS1 (RNA binding motif single stranded interacting protein 1)
- SEC31A (SEC31 homolog A, COPII component)
- RNF24 (ring finger protein 24)
- IFI6 (interferon alpha inducible protein 6)
- GCC2 (GRIP and coiled-coil domain containing 2)
- GNB1 (G protein subunit beta 1)
- TMEM263 (transmembrane protein 263)
- PRRC2C (proline rich coiled-coil 2C)
- ARIH1 (ariadne RBR E3 ubiquitin protein ligase 1)
- SNX9 (sorting nexin 9)
- HLA-B (major histocompatibility complex, class I, B)
- ARL4C (ARF like GTPase 4C)
- DENND4A (DENN domain containing 4A)
- ANKRD12 (ankyrin repeat domain 12)
- KDM3A (lysine demethylase 3A)
- KDM2A (lysine demethylase 2A)
- TMEM131 (transmembrane protein 131)
- THBD (thrombomodulin)
- POTEF (POTE ankyrin domain family member F)
- RPL34 (ribosomal protein L34)
- H1-0 (H1.0 linker histone)
- ANK3 (ankyrin 3)
- TIMP3 (TIMP metallopeptidase inhibitor 3)
- RAB5A (RAB5A, member RAS oncogene family)
- TFPI (tissue factor pathway inhibitor)
- MAP1LC3B (microtubule associated protein 1 light chain 3 beta)
- SOS2 (SOS Ras/Rho guanine nucleotide exchange factor 2)
- DDIT3 (DNA damage inducible transcript 3)
- NUMB (NUMB endocytic adaptor protein)
- DNAJC1 (DnaJ heat shock protein family (Hsp40) member C1)
